# BRD-K53780220_N-((1H-benzo[d]imidazol-2-yl)methyl)-2-morpholino-9-(thiophen-3-yl)-9H-purin-6-amine_MCF7_24.0_h_10.0_um

Organism: Homo sapiens
Source: Harmonizome dataset LINCS L1000 CMAP Signatures of Differentially Expressed Genes for Small Molecules
Set type: small molecule perturbation
Association: gene-small molecule associations by differential expression of gene following small molecule perturbation
Measurement: gene expression by L1000 assay

Increased expression (127):
1060P11.3 A2M AAMDC ABCA1 ADD3 ADM ALB ALDH5A1 ALDOB ANGPTL2 ANXA1 AQP1 ARL4C ASAP2 ASGR2 ASPN BCHE BCL11A BMP2 CADM1 CASP1 CAV1 CCL2 CCN2 CCND2
CD74 CD93 CHN2 CLC CLEC2B COL10A1 COL11A1 COL1A2 COL4A5 COL5A2 COLEC12 CXADR DKK3 DPYSL3 DSP DYRK3 ECM1 ESM1 EXPH5 FHL1 FHOD3 FLT1 FRY FST GADD45A
GPR37 GREM1 HLA-B HLA-DQA1 HSD17B6 ID1 ID4 IER3 IFI16 IGFBP7 INHBA IQGAP1 ITFG1 ITGA4 JCAD KCNJ2 KCNK12 LAMP3 LRRC17 MAOA ME2 MEF2C MEIS1 MEIS2 MMP12
MMP9 MN1 MSN MT1E MX1 MXI1 MXRA5 NCAM1 NELL2 NFE2 NIBAN1 NRGN OLFM4 ORM1 PAK1 PBX3 PCDH7 PCK1 PDGFC PECAM1 PLVAP PPBP PPP1R3C PRG2 PTGS1
RAPGEF5 RBP1 RCBTB2 RGCC RGS4 RGS5 RNF128 ROBO1 SDC2 SLCO3A1 SNCA SOCS2 SPARC SST STC1 SULF1 TCF4 THBS1 THBS2 TMEM158 TYROBP VEGFA VNN1 VTCN1 WNT5A
XIST ZFPM2

Decreased expression (158):
SAR1A, SUV39H1, BAMBI, APOD, ASS1, KYNU, KRT81, CDC20, AGTR1, TCN1, CD24, TNFRSF10B, SLC7A1, ZMYM2, TLE1, RAE1, JPT1, KPNA2, TSPYL5, TBL1X, NBN, PBK, ARL6IP1, CDKN3, KDM5D,
SPR, SLIRP, TSPAN13, PUF60, BEX3, MRPS30, RPS4Y1, CYP1B1, DCPH1, SPATA20, AMD1, TFAM, RPS27L, TBP, BASP1, CDC25B, CP, MTHFD2, IGFBP4, RBBP4, DCK, GRWD1, PTDSS1, DLD, DKK1,
CCL19, PNP, ARPC4, ALDH1A1, CTTN, PCNA, ABCF3, PRSS23, HSPA8, MLF1, TXLNA, CDC123, ZMPSTE24, UGDH, LITAF, RPS11, GATA3, EPS8, TFB2M, DBF4, MARCKS, UCP2, MUC5AC, DLGAP5, SPDEF,
PLK1, MUC5B, RARRES1, SHLD2, BCAS3, DNAJC12, CNIH1, TRIM37, KIF2C, CCNB2, SLC6A14, PPP2R2A, POLE2, KRT7, CCNF, PFKP, GABRP, SYNCRIP, TIMM9, EIF1AY, GCH1, NUP62, RPL37A, DDX3Y, CXCL12,
DDX39A, KRT10, CCNA2, EIF4E, CHPT1, BTBD3, IMPDH2, CLU, HEATR1, UBE2S, CLTC, CD59, LTF, CDC42EP4, WSB2, RPL36AL, PIGC, RNPS1, PPM1D, EEF1D, ARMCX6, HSPH1, USP7, NPY1R, TGFBR2,
OPN3, NRIP1, CRK, APPBP2, TFF1, UBE3C, AGR2, FOXJ3, IDI1, MLPH, USP22, MARCKSL1, PRPS2, BUB3, CA12, NQO1, TSKU, SLC25A46, PTGDS, AURKA, TUBD1, PTGES, PSMG1, TRIM16, SFPQ,
CENPA, ME1, RAB22A, B4GALT1, NFIB, XPO1, HOXC6, XBP1
